Organism: Homo sapiens
Source: Enrichr library LINCS L1000 Chem Pert
Set type: genes differentially expressed after treatment with a drug or compound
Resource: https://clue.io/

Up-regulated or higher (130):
- AASS (aminoadipate-semialdehyde synthase)
- ABCA5 (ATP binding cassette subfamily A member 5)
- ABCF2 (ATP binding cassette subfamily F member 2)
- ACTG1 (actin gamma 1)
- ADA (adenosine deaminase)
- ADAMTS7 (ADAM metallopeptidase with thrombospondin type 1 motif 7)
- ADCYAP1 (adenylate cyclase activating polypeptide 1)
- ADH5 (alcohol dehydrogenase 5 (class III), chi polypeptide)
- ADRA1A (adrenoceptor alpha 1A)
- AHR (aryl hydrocarbon receptor)
- AKIRIN2-AS1
- AP1M2 (adaptor related protein complex 1 subunit mu 2)
- APOE (apolipoprotein E)
- AQP7 (aquaporin 7)
- ARHGEF3 (Rho guanine nucleotide exchange factor 3)
- ASB4 (ankyrin repeat and SOCS box containing 4)
- ASIC2 (acid sensing ion channel subunit 2)
- ASRGL1 (asparaginase and isoaspartyl peptidase 1)
- ATG9A (autophagy related 9A)
- ATP2B1 (ATPase plasma membrane Ca2+ transporting 1)
- ATRAID (all-trans retinoic acid induced differentiation factor)
- ATXN2L (ataxin 2 like)
- BAP1 (BRCA1 associated deubiquitinase 1)
- BBIP1 (BBSome interacting protein 1)
- BHMT (betaine--homocysteine S-methyltransferase)
- BIRC3 (baculoviral IAP repeat containing 3)
- BTD (biotinidase)
- CACNG4 (calcium voltage-gated channel auxiliary subunit gamma 4)
- CACNG5 (calcium voltage-gated channel auxiliary subunit gamma 5)
- CAPZA2 (capping actin protein of muscle Z-line subunit alpha 2)
- CASP1 (caspase 1)
- CCDC144A (coiled-coil domain containing 144A)
- CCL17 (C-C motif chemokine ligand 17)
- CCL25 (C-C motif chemokine ligand 25)
- CCNG2 (cyclin G2)
- CCR9 (C-C motif chemokine receptor 9)
- CDC42EP4 (CDC42 effector protein 4)
- CDHR1 (cadherin related family member 1)
- CDKN2D (cyclin dependent kinase inhibitor 2D)
- CEP68 (centrosomal protein 68)
- CEP76 (centrosomal protein 76)
- CETN1 (centrin 1)
- CFH (complement factor H)
- CHEK1 (checkpoint kinase 1)
- CHPF2 (chondroitin polymerizing factor 2)
- CHRNA9 (cholinergic receptor nicotinic alpha 9 subunit)
- CILP (cartilage intermediate layer protein)
- CLN8 (CLN8 transmembrane ER and ERGIC protein)
- CLU (clusterin)
- CNPPD1 (cyclin Pas1/PHO80 domain containing 1)
- CNTN1 (contactin 1)
- COL4A3 (collagen type IV alpha 3 chain)
- COLGALT2 (collagen beta(1-O)galactosyltransferase 2)
- CPD (carboxypeptidase D)
- CREB1 (cAMP responsive element binding protein 1)
- CREB3L1 (cAMP responsive element binding protein 3 like 1)
- CRY2 (cryptochrome circadian regulator 2)
- CTRB2 (chymotrypsinogen B2)
- CUL9 (cullin 9)
- CYLD (CYLD lysine 63 deubiquitinase)
- DDX28 (DEAD-box helicase 28)
- DICER1 (dicer 1, ribonuclease III)
- DNAI2 (dynein axonemal intermediate chain 2)
- DPM2 (dolichyl-phosphate mannosyltransferase subunit 2, regulatory)
- DPT (dermatopontin)
- DTL (denticleless E3 ubiquitin protein ligase adapter)
- DTNA (dystrobrevin alpha)
- EDEM3 (ER degradation enhancing alpha-mannosidase like protein 3)
- EIF3B (eukaryotic translation initiation factor 3 subunit B)
- ENSA (endosulfine alpha)
- EPN2 (epsin 2)
- ERLIN1 (ER lipid raft associated 1)
- FBXL12 (F-box and leucine rich repeat protein 12)
- FOXC2 (forkhead box C2)
- FOXF1 (forkhead box F1)
- FOXRED2 (FAD dependent oxidoreductase domain containing 2)
- FRS3 (fibroblast growth factor receptor substrate 3)
- GPC1 (glypican 1)
- HAVCR1 (hepatitis A virus cellular receptor 1)
- HEBP1 (heme binding protein 1)
- HLF (HLF transcription factor, PAR bZIP family member)
- HNF4G (hepatocyte nuclear factor 4 gamma)
- HOMER2 (homer scaffold protein 2)
- HSD17B11 (hydroxysteroid 17-beta dehydrogenase 11)
- HSP90B1 (heat shock protein 90 beta family member 1)
- HTR5A (5-hydroxytryptamine receptor 5A)
- IGHM (immunoglobulin heavy constant mu)
- IL16 (interleukin 16)
- IL21R (interleukin 21 receptor)
- INF2 (inverted formin 2)
- JPT2 (Jupiter microtubule associated homolog 2)
- KIF15 (kinesin family member 15)
- KLHL21 (kelch like family member 21)
- KNL1 (kinetochore scaffold 1)
- LMO4 (LIM domain only 4)
- LSM14A (LSM14A mRNA processing body assembly factor)
- MAP2K2 (mitogen-activated protein kinase kinase 2)
- MIA2 (MIA SH3 domain ER export factor 2)
- MVB12B (multivesicular body subunit 12B)
- NCR3 (natural cytotoxicity triggering receptor 3)
- NOP14-AS1 (NOP14 antisense RNA 1)
- NR0B2 (nuclear receptor subfamily 0 group B member 2)
- NUP62 (nucleoporin 62)
- OAT (ornithine aminotransferase)
- PAX4 (paired box 4)
- PKP3 (plakophilin 3)
- PLCE1 (phospholipase C epsilon 1)
- PMM2 (phosphomannomutase 2)
- PPAN (peter pan homolog)
- PPARG (peroxisome proliferator activated receptor gamma)
- PPWD1 (peptidylprolyl isomerase domain and WD repeat containing 1)
- PRKAG2 (protein kinase AMP-activated non-catalytic subunit gamma 2)
- PTK2B (protein tyrosine kinase 2 beta)
- PTPRC (protein tyrosine phosphatase receptor type C)
- RAB14 (RAB14, member RAS oncogene family)
- REEP5 (receptor accessory protein 5)
- RITA1 (RBPJ interacting and tubulin associated 1)
- SH3BP5 (SH3 domain binding protein 5)
- SLC27A3 (solute carrier family 27 member 3)
- SMC1A (structural maintenance of chromosomes 1A)
- STIMATE (STIM activating enhancer)
- TANK (TRAF family member associated NFKB activator)
- TBC1D1 (TBC1 domain family member 1)
- TFPI (tissue factor pathway inhibitor)
- TLCD3A (TLC domain containing 3A)
- UBQLN2 (ubiquilin 2)
- UNC93B1 (unc-93B1 regulator of TLR signaling)
- ZNF83 (zinc finger protein 83)
- ZWILCH (zwilch kinetochore protein)
- ZWINT (ZW10 interacting kinetochore protein)

Down-regulated or lower (177):
AASDHPPT, ACTB, ADAM3A, ADAM5, ADCY1, ADGRB3, ADK, AFF1, AFM, AGXT, AHCYL2, AKAP13, ALAD, ALDH1B1, ALDOA, ALDOC, AMD1, AMELY, ANK1, ANKHD1, ANKLE2, ANKRD13C-DT, ANKRD2, ANXA2, APPBP2,
ARHGAP35, ARHGDIB, ARMC8, ARSB, ASB1, ASB8, ASGR2, ASMT, ATP2A3, ATP5MJ, ATP6V0C, ATP6V1D, ATP8B4, ATP9A, ATXN7L1, BABAM2, BAZ2A, BCL6, BTN3A1, C2CD2, C2orf72, CACFD1, CACNA1I, CACNG1, CACNG2,
CAPNS1, CAPRIN1, CASP10, CD3G, CD4, CD47, CD6, CD7, CD84, CD86, CDC14B, CDC16, CDC25A, CDHR5, CDKL5, CENPN, CES3, CHD3, CHD4, CIB2, CLEC1B, CLEC5A, CLIC4, CLPP, CMA1,
CMPK1, CNOT4, CNTLN, CNTNAP1, COA1, COL4A6, COL5A1, COPB2, CPNE3, CRB1, CRISP3, CRYBB1, CTNNA1, CTTN, CXCR1, CYP1A1, DAXX, DBN1, DCAKD, DDX27, DEGS1, DHRS7B, DOT1L, DSP, DUSP3,
EFCAB14, EGFR, EID1, ELAVL1, ELK1, ERBB2, ERC2-IT1, ERG28, FAM163A, FAM184A, FBRS, FBXW4P1, FERMT2, FGFR2, FLAD1, FLJ11292, FN3K, FOLH1, FRMD4B, FUBP1, FUT2, GABRA4, GAR1, GFI1B, GK,
GOLGB1, GORASP2, GPATCH3, GPR161, GPRASP3, GRK3, GUCA2B, GUCY1A2, GUK1, GZMH, HADHB, HMMR, HROB, IKBKB, IL1R1, JMJD6, KIFBP, KPLCE, KYAT3, LAGE3, LBR, LRRC41, LSR, MAPK9, MIF,
MIR9-1HG, MNAT1, MYDGF, MYL9, NET1, NIBAN1, NNT, NR1H2, OXCT1, PAFAH1B3, PIP4K2B, POP4, PSME2, RAB31, RETREG2, SACK1E, SATB1, SRC, STAT5B, SYNE2, TARBP1, TGFBR2, TIMM17B, TMCO1, TRAPPC6A,
WIPF2, ZC2HC1C

Gene set: CPC019 MCF7 24H-BRD-K96076993-10.0
